Organism: Homo sapiens
Source: Harmonizome dataset LINCS L1000 CMAP CRISPR Knockout Consensus Signatures
Set type: gene perturbation
Association: gene-gene associations by differential expression of gene A following perturbation of gene B
Measurement: gene expression by L1000 assay

Increased expression (250):
SSBP2, CXCL12, CA2, FABP4, MYBL2, CHI3L1, CRABP2, S100A8, L1CAM, IDH2, SLPI, LTF, IGFBP5, WDR7, ALDOA, AURKB, ID1, PLK1, CFH, CLTB, TFRC, GREM1, TWIST1, TMEM45A, DCN,
CRIP2, SYNE3, ADH1B, ARNT2, AEBP1, CHST15, S100A9, FBP1, DNAJA3, THBS2, CYP1B1, SDC1, ADO, FGFR3, PSCA, MAL, WNT5A, LCP1, CSK, EGR2, CBS, NELL2, RAB25, IFRD2, NHERF1,
PCOLCE, MEIS2, ALB, CD40, SUSD4, HSD17B2, PAFAH1B3, SLC43A3, XPO7, PITX1, ARID4A, TXLNA, GPI, STEAP3, FST, EMP2, C1R, PPL, SDC2, PPP1R3C, CAMP, BEX4, EEF1A2, S100A7, DHCR24,
CDKN2C, PRKD3, NEBL, SGCE, ACAT2, KIF18B, KYNU, PDGFRA, NR2F1, AOX1, GCHFR, ASF1B, POLR2I, ZNF185, RNASEH2A, IGFBP4, EIF4EBP1, TMT1A, ID3, BHLHE41, NTRK2, PER3, TNS3, BGN, MATN2,
ETFB, KRT13, HNRNPAB, EMP1, FCER1A, INHBB, GATM, GAL, EHBP1, RUVBL1, ORC1, ID4, C7, CDCA4, DPYD, PCSK1N, DAP, NT5DC2, FBLN1, ANXA10, PGD, BIRC5, CLC, LIG1, SEC14L1,
RTN1, CLEC10A, CDC25B, DBN1, UMOD, FGL2, KIF15, IGLL1, CP, FOXD1, ALDOB, CAD, GATD3, PSMC3, BEX1, ANGPTL2, SEC24C, ZNF232, ASPM, ESR1, S100A2, EPHX1, ZMYM3, MUC5AC, PDE2A,
OBSL1, MACIR, SPPL2B, CENPF, CALR, EIF5A, HMGCS2, DUSP9, BLNK, ALDH3B2, SHOX2, MSMO1, SORBS3, HIRIP3, HHEX, NMU, SYNPO, GMDS, SLC19A1, ATP6V0B, HBB, PXDN, APEH, SPINT1, IVNS1ABP,
FZD2, TMEM39B, PRRX1, ARHGAP19, WASF2, COLEC12, AP2M1, PAPSS2, AKR1A1, SORL1, ILK, BCAP31, COL6A3, MGAT4B, PIH1D1, KANK2, UQCRC1, RNF130, TBC1D1, CD14, MGMT, HCRT, CARHSP1, PRKACA, MFAP5,
CDCA8, LHFPL6, IRAK3, PKM, CLCA4, ASPN, HMBS, HYAL1, PLA2G4A, ANOS1, MZB1, NPTX2, WNT5B, PDGFRL, COL6A1, POU2AF1, RGS13, LYPD3, YARS1, TUBB2B, HBD, BCKDK, MBD2, GSTM3, PLCG2,
SAE1, KRT7, SPINK5, BICC1, BCKDHA, HACL2, UST, SNRPA, PLXNA3, A2M, KIF1B, GAS1, PSRC1, NQO1, PLXNB2, FARSA, FGFR2, HAUS7, CRISP3, TIMP3, ITM2C, HK2, ETHE1, MTA1, PDGFRB

Decreased expression (250):
LSM5, IFI27, TIMM22, AMACR, CCL20, IFI6, HSPB1, EFNB2, APOD, TNFRSF10B, LGR5, PTPRD, NOTCH2NLA, IL6R, MXRA7, GNA11, CXCL8, SLC16A4, SPOCK1, HSPB8, RPL36, ZBTB38, S100A10, GATA6, S100A11,
NPC2, PLOD2, LACTB2, CDH17, OAT, MYLIP, TGIF1, MSX1, MAP7, CXCL1, NPY, RPS27L, NUDT9, CXCL13, ZBTB10, ALDH1A1, STXBP6, IGF2BP3, REG3A, MTCL1, SVIL, PAGE4, XIC, SNAP25, SYNE1,
CHN2, TSC22D2, HMOX1, RELB, TKTL1, TBX3, PLA1A, F2RL1, SMURF2, IFI44L, CKS2, ZNF721, SPON2, GALNT11, TRIM22, CTH, SPP1, H2BC12, TYMS, NFAT5, HAVCR1, CD69, LBH, TNFAIP3, KLK2,
PENK, CPD, EFR3A, RCAN1, KLK3, KBTBD11, TTC17, MAP1LC3B, ISG15, LYN, MCAM, ZNF160, ATP5F1E, MARCKS, SLC22A3, USP32P2, SPATA20, CXCL2, TDRD7, TOX3, IL32, TNFSF10, WASL, FNDC3B, BTG1,
LDB3, ACE2, ELOVL5, PRKCB, SLC3A1, YBX3, USP18, DMBT1, CPM, POLR1D, JMJD1C, IFITM1, ABCG1, ATP8A1, PHYH, PPM1H, CTSB, ITGAV, GNG11, ADAM9, LYRM4, IER5, RNPS1, RNASE1, ABCB1,
HNMT, WASHC4, BIN1, SERPINB2, TGFBR3, RORA, XAF1, MICAL2, GSAP, SEC61G, ABCC4, FAIM, CAPN3, MYBPC1, NRIP3, SPAG9, NEFH, ALOX5AP, HERC6, LXN, TIGAR, NEDD9, SPOP, ATP8B1, TARP,
ARL5A, CDK13, AKAP7, GNLY, NNMT, NUTF2, TOB2, DKK1, OAS1, BCHE, UBB, SLCO1B3, KLRK1, JUNB, ABCA1, REV3L, RHOB, DEGS1, ERGIC2, H2BC5, SSX1, LDHB, ATP1B3, LIMS1, ATP5MJ,
SCAF4, CHKB, FBXW12, KLHL24, KCNJ2, GLIPR1, LRIG1, RNF19B, ACTN2, PAEP, NAV3, HSD17B12, PCSK5, CCND2, NLRP2, WSB1, SFTPB, PTP4A1, BAZ1A, AKAP8L, CCL5, KRAS, CXCL11, H2AC8, GCLC,
SPATS2L, PSEN1, GGT1, QDPR, HTATIP2, PBLD, ARL4A, CKM, BCL2A1, ASRGL1, COA3, NSMAF, TMEM87A, KLHL41, TAF1D, ACSL5, AVL9, COL4A5, MYH3, LGALS3, ZBTB20, ITK, GLRX, IRS2, ANKRD11,
CLK4, NXT2, MID1, KDM5A, TBL1X, RALA, TMPRSS2, BASP1, PLAAT4, ANXA3, STAT6, NRXN3, PNMA1, LAMC1, PRSS21, PCNA, YWHAB, CLGN, RSRC1, RESF1, CILK1, MYO6, TUBB2A, TSPOAP1, AP2B1

Gene list: ERAP2
endoplasmic reticulum aminopeptidase 2. Aminopeptidases hydrolyze N-terminal amino acids of proteins or peptide substrates. Major histocompatibility complex (MHC) class I molecules rely on aminopeptidases such as ERAP1 (MIM 606832) and LRAP to trim precursors to antigenic peptides in the endoplasmic reticulum (ER) following cleavage in the cytoplasm by tripeptidyl peptidase II (TPP2; MIM 190470) (Tanioka et al., 2003 [PubMed 12799365]).[supplied by OMIM, Mar 2008] (NCBI Entrez Gene Database, 64167)
Link: https://ncbi.nlm.nih.gov/gene/64167
